CASP1
Homo sapiens, Harmonizome dataset LINCS L1000 CMAP CRISPR Knockout Consensus Signatures

caspase 1, apoptosis-related cysteine peptidase. This gene encodes a protein which is a member of the cysteine-aspartic acid protease (caspase) family. Sequential activation of caspases plays a central role in the execution-phase of cell apoptosis. Caspases exist as inactive proenzymes which undergo proteolytic processing at conserved aspartic residues to produce 2 subunits, large and small, that dimerize to form the active enzyme. This gene was identified by its ability to proteolytically cleave and activate the inactive precursor of interleukin-1, a cytokine involved in the processes such as inflammation, septic shock, and wound healing. This gene has been shown to induce cell apoptosis and may function in various developmental stages. Studies of a similar gene in mouse suggest a role in the pathogenesis of Huntington disease. Alternative splicing results in transcript variants encoding distinct isoforms. [provided by RefSeq, Mar 2012] (NCBI Entrez Gene Database, 834)

Link: https://ncbi.nlm.nih.gov/gene/834
Set type: gene perturbation
Association: gene-gene associations by differential expression of gene A following perturbation of gene B
Measurement: gene expression by L1000 assay

Increased expression (250):
CDCA4, STAP2, FRS2, SELENOP, NFKBIE, PCNA, XIC, CRABP2, SPRR1B, TMEM176B, F2RL1, CEACAM7, HOPX, TUBB2A, SPRR1A, MT1E, GRIA2, SLC26A3, MS4A12, IL32, MT1H, SPINK5, TRIM36, CCN2, LGALS4,
EDN3, TMEM176A, IKBKE, PGAM1, C1QA, ECM1, CRABP1, CYTL1, GJA1, TUBB3, DSC2, HOXB6, CXCL14, H2AC6, AQP8, LY96, TPD52, GOLM1, SPINK2, CLCA4, PI3, MT1HL1, PYCARD, RB1, VSNL1,
PLAU, SMPDL3A, PCLAF, TUBB4B, RND3, SPRR2B, KRT6A, ZG16, RIN2, POSTN, SERPINB4, PTPRZ1, TYMS, H2BC5, IFI27, IL17RB, CASP7, HSPA6, FRMD4B, FERMT1, CXCL12, PKP1, MUC2, GPA33, ATP5MC3,
IGFBP4, H2BC12, PTPRE, GCG, DHRS9, RCBTB2, NR4A2, CLIC5, SERPINB2, PELI1, ETFB, TRIM14, GTPBP8, MCOLN1, ZNF589, FCGR2B, FST, FCGBP, GUCA2A, CXCL13, NUSAP1, EFNA1, LYPD3, SH2B3, MMP12,
TNFRSF10B, IGFBP2, MFAP2, FGFBP1, KRT16, RNF167, KRT6B, ADAMDEC1, MEP1A, PRDX4, FKBP11, UGT2B17, CEACAM1, SERPINB3, NEFH, CHGB, KLK10, MT1F, MAF, MBL2, PUDP, RFTN1, CANT1, EPB41L4B, OXA1L,
RAB14, NOP56, LGALS9, AHCYL2, CHPT1, KLF4, DSG1, TXN, GPR37, HTATIP2, TFPI2, MCL1, POLR3G, ETHE1, PCK1, E2F2, CD59, TFF3, MXI1, PCSK1, HOXD1, SPATS2L, LRRC19, GZMA, MCM4,
TUBB2B, CDS1, SEMA6A, CDC20, HLA-F, FAM30A, MREG, POLE2, LY6D, GGH, KRT14, KLF10, GARS1, GUCA2B, CD52, CYB561, IMPDH2, ACP5, RRM1, CLCA1, RNASE1, RAB5C, ID3, PDLIM2, ITGAM,
MBOAT7, TCF7L2, GAP43, OLFM1, TSPAN1, SPRR3, DCK, GINS2, LEFTY1, SNAP25, FABP5, NUDT15, PRNP, ACYP1, PPP1CC, JAG1, IFITM2, HOXB5, CDC25B, NPM3, MALL, RARRES1, DDX60, OLFML2A, MT2A,
ZWINT, KLK13, KRT1, ATP10B, PLGRKT, FGF1, SPIN1, GMFB, SLC17A9, ALOX5AP, DHRS11, CYC1, GOT2, PRSS3, TMPRSS11D, CD177, GPD2, BMP2, C1QB, NECAP2, MYO1B, RELB, LYPLA1, CHP2, CRCT1,
ZNF43, ZNF468, NFE2L3, HCP5, SATB2, STAB1, POLR2L, FABP1, CDHR1, GNLY, KRT20, EREG, TAGLN2, PTN, NTRK2, RGS10, TAGLN, RYR1, JPT1, PTHLH, NOX1, COL3A1, BBOX1, UBE3C, CDC45

Decreased expression (249):
RPS4Y1, KYNU, IARS2, AKR1C3, S100P, AMIGO2, ADI1, SRC, CRISP3, ALCAM, PDGFC, CNPY3, FOLR1, SH3YL1, ABHD4, KRT7, AKR1C2, SERPINA1, TLCD3A, IGFBP5, TIMP1, CYP1B1, DHRS2, TSPYL5, MFAP3L,
TMT1A, PSCA, LTBP2, CADM1, CYP4B1, SFRP1, PLAAT3, TGM2, CLU, EIF2S3, COCH, AKR1C1, PPP3CA, PENK, OFD1, ACTN1, LMCD1, IL6, PPP1R3C, ADIRF, DKK1, MATN2, MAGEA3, ERGIC2, KDM5D,
MSLN, LEF1, IL7R, MS4A3, ADGRG6, RHOB, SLC24A3, CHRDL1, MSMB, GSTM3, GNAS, MEIS2, STC2, PTGIS, HILPDA, TBX2, ALDH2, ID4, S100A12, QPCT, C7, MGP, UGT2B28, F5, MECP2,
PCP4, COL11A1, TBL1X, COBLL1, CDH2, EPHX1, VCL, HS3ST3A1, ACSL1, WFDC1, CLIC3, ZBTB16, PHLDA1, WDR26, TBC1D8, TSPAN13, DEPTOR, HMGN3, PLCB1, PTGS2, SELL, CSTA, IDH1, CES1, PDE10A,
FRY, ABCB6, LAMP5, CTSH, PROM1, ASS1, PIR, AOC3, LDB2, MNAT1, USP11, ARMCX3, FADS1, SLIT2, PRKD1, ITGB4, MBNL1, UCP2, ZBTB35, FERMT2, DHTKD1, HGF, SCNN1A, THBD, COL4A6,
CCR7, PLPP1, CYB5R3, RAB29, CFD, SLC25A13, ADAMTS1, ACSM3, POLR2D, RAB21, PRKCB, DYNC1I1, LGALS3, NIBAN1, MAST4, CRAT, SLC38A2, STT3A, TMCC1, PHYH, NID2, MAT2A, TGFBR3, KANK1, CEPT1,
SMYD3, SORBS2, TIMP3, PHIP, DNAJA3, VEGFB, DES, FXYD2, PRUNE2, PRAME, NQO1, MSRB1, ABCC4, KRT8, TM7SF2, CHKB, DVL3, CST3, ULK1, STK38, COPG1, PPP1R12A, EPCAM, ITGA4, SMS,
LAMC1, FBP1, GPRC5A, UPK1B, CRISPLD2, STK26, MANSC1, LIMCH1, CCNF, ARPP19, DMD, ITM2A, BCHE, ATG101, DPT, MAGEA12, GPX7, TBC1D15, FTH1, AHSG, UBR4, TNS1, PCOLCE2, SYT1, MUC5B,
TNS3, FLNA, NOS3, PTGES, ALDH6A1, CYFIP2, DAP, TOB1, LAMA5, TSC2, NGRN, GSTA1, CSNK1E, THSD7A, KMT5B, MOK, DPP8, NUDT4, KMO, SLC16A4, BCAS3, MNDA, GOLGA8H, TMEM243, OSMR,
S100A11, MYRF, PIK3R1, DEFB1, NUCB2, CNN1, BEX1, OSBPL9, MICAL2, FASN, MARS1, ADCY9, NUMA1, VLDLR, CSRP3, DDIT3, SMAD6, CXCL2, PI4KA, DIXDC1, NEDD9, MAMLD1, HTR3A, G6PD
